Set: diclofenac-333
Species: Homo sapiens
Database: Harmonizome dataset CMAP Signatures of Differentially Expressed Genes for Small Molecules
Set type: small molecule perturbation
Association: gene-small molecule associations by differential expression of gene following small molecule perturbation
Measurement: gene expression by microarray

Increased expression (97):
- GCKR (glucokinase regulator)
- NUP42 (nucleoporin 42)
- FH (fumarate hydratase)
- SERPINA1 (serpin family A member 1)
- IL33R (interleukin 33 receptor)
- FGFBP1 (fibroblast growth factor binding protein 1)
- SYN1 (synapsin I)
- SUGP2 (SURP and G-patch domain containing 2)
- DAXX (death domain associated protein)
- COMT (catechol-O-methyltransferase)
- UBE4B (ubiquitination factor E4B)
- TBX5 (T-box transcription factor 5)
- PRSS16 (serine protease 16)
- LY86 (lymphocyte antigen 86)
- CEACAM3 (CEA cell adhesion molecule 3)
- DLG3 (discs large MAGUK scaffold protein 3)
- HLA-E (major histocompatibility complex, class I, E)
- ASTE1 (asteroid structure-specific endonuclease 1)
- H2BC5 (H2B clustered histone 5)
- CCDC7 (coiled-coil domain containing 7)
- PIK3C3 (phosphatidylinositol 3-kinase catalytic subunit type 3)
- CYP3A7 (cytochrome P450 family 3 subfamily A member 7)
- APOH (apolipoprotein H)
- IFITM1 (interferon induced transmembrane protein 1)
- MOXD1 (monooxygenase DBH like 1)
- ZNF277 (zinc finger protein 277)
- TLN2 (talin 2)
- DDR1-DT (DDR1 divergent transcript)
- SPN (sialophorin)
- FARP1 (FERM, ARH/RhoGEF and pleckstrin domain protein 1)
- ZFPL1 (zinc finger protein like 1)
- KCNQ2 (potassium voltage-gated channel subfamily Q member 2)
- GPR35 (G protein-coupled receptor 35)
- LINC00339 (long independently transcribed non-coding RNA 339)
- ATP5ME (ATP synthase membrane subunit e)
- SLC1A7 (solute carrier family 1 member 7)
- CBX8 (chromobox 8)
- KLHL25 (kelch like family member 25)
- ESR2 (estrogen receptor 2)
- SLC5A2 (solute carrier family 5 member 2)
- TNN (tenascin N)
- MED1 (mediator complex subunit 1)
- MTRR (5-methyltetrahydrofolate-homocysteine methyltransferase reductase)
- CIITA (class II major histocompatibility complex transactivator)
- PTGDS (prostaglandin D2 synthase)
- CRYBB2P1 (crystallin beta B2 pseudogene 1)
- PGRMC2 (progesterone receptor membrane component 2)
- ABCA11P (ATP binding cassette subfamily A member 11, pseudogene)
- CLTCL1 (clathrin heavy chain like 1)
- H2AC17 (H2A clustered histone 17)
- GIMAP5 (GTPase, IMAP family member 5)
- EFS (embryonal Fyn-associated substrate)
- RFX3 (regulatory factor X3)
- SLC66A1 (solute carrier family 66 member 1)
- CIDEC (cell death inducing DFFA like effector c)
- FGF9 (fibroblast growth factor 9)
- IFT56 (intraflagellar transport 56)
- KBTBD4 (kelch repeat and BTB domain containing 4)
- APOOL (apolipoprotein O like)
- OR7E156P (olfactory receptor family 7 subfamily E member 156 pseudogene)
- PDE6D (phosphodiesterase 6D)
- KIR2DL3 (killer cell immunoglobulin like receptor, two Ig domains and long cytoplasmic tail 3)
- GOLM1 (golgi membrane protein 1)
- GPSM3 (G protein signaling modulator 3)
- SLC10A2 (solute carrier family 10 member 2)
- TUT7 (terminal uridylyl transferase 7)
- BNIP1 (BCL2 interacting protein 1)
- SH2B1 (SH2B adaptor protein 1)
- ZNF710 (zinc finger protein 710)
- SIPA1L1 (signal induced proliferation associated 1 like 1)
- CDK18 (cyclin dependent kinase 18)
- PIEZO2 (piezo type mechanosensitive ion channel component 2)
- N4BP2L2 (NEDD4 binding protein 2 like 2)
- DMAC2L (distal membrane arm assembly component 2 like)
- SETD4 (SET domain containing 4)
- PSIP1 (PC4 and SRSF1 interacting protein 1)
- JAG1 (jagged canonical Notch ligand 1)
- KLHL36 (kelch like family member 36)
- MAB21L4 (mab-21 like 4)
- PRAME (PRAME nuclear receptor transcriptional regulator)
- VCAM1 (vascular cell adhesion molecule 1)
- RABIF (RAB interacting factor)
- PARVA (parvin alpha)
- ALDH2 (aldehyde dehydrogenase 2 family member)
- PATZ1 (POZ/BTB and AT hook containing zinc finger 1)
- GSK3A (glycogen synthase kinase 3 alpha)
- DUS2 (dihydrouridine synthase 2)
- GDAP1 (ganglioside induced differentiation associated protein 1)
- CSN2 (casein beta)
- KCNMB3 (potassium calcium-activated channel subfamily M regulatory beta subunit 3)
- GZMA (granzyme A)
- OR1D2 (olfactory receptor family 1 subfamily D member 2)
- CCL18 (C-C motif chemokine ligand 18)
- AP1S1 (adaptor related protein complex 1 subunit sigma 1)
- SYDE1 (synapse defective Rho GTPase activating protein 1)
- C19orf73 (chromosome 19 open reading frame 73)
- H3C12 (H3 clustered histone 12)

Decreased expression (98):
C2, LOC100286895, ALOX12P2, FUZ, PIP5K1C, XPNPEP3, CAV3, WDR13, PROP1, RAB3D, GNAI2, TCEA2, MICALL2, SLC34A2, ARMC7, PCSK7, CBL, PACS1, SYNDIG1, PRDM11, SLC66A3, FLNC, GMIP, TRAC, NNAT,
CHRM4, MCMBP, RORC, CA11, GPA33, SLC28A1, CDK5RAP2, FHL3, BHMT, GMEB1, DNASE1L2, IGKV1D-13, SBNO2, SRPK3, NSMAF, SETD6, RHOH, MRPL44, DHX38, ERCC2, SMPD2, EVPL, FGL1, IGFBP4, VEGFB,
NHERF2, MEPE, OLFML2A, FAM110D, SPMAP2, HDAC7, ZNF580, DNAJB6, FOXRED2, COPZ2, ZNF747, PRICKLE3, IL7R, ARRB2, SLC4A2, LINC00652, ATP13A2, ZNHIT2, GIT1, ALX1, BTBD2, GAST, BICRA, IL19, CCNK,
PYCR3, CRYAB, GDF3, UBQLN4, SLC67A1, GRINA, CD151, B3GALT4, OVOL1, BMAL2, ERO1A, TSPYL2, PMEPA1, SMYD5, LENEP, MYL3, SYT2, H1-3, CTSD, LOC100127972, GSN-AS1, YJU2, CCNP
